Set: LJI308_NCI-H2122
Species: Homo sapiens
Database: Harmonizome dataset Tahoe Therapeutics Tahoe 100M Perturbation Atlas
Description: LJI308 perturbation in NCI-H2122 cell line (Tahoe Therapeutics)
Set type: drug perturbation
Association: gene-drug perturbation associations by differential expression of gene following drug perturbation
Measurement: gene expression by RNA-seq

Increased expression (100):
- FTL (ferritin light chain)
- TXNRD1 (thioredoxin reductase 1)
- LMO7 (LIM domain 7)
- KRT17 (keratin 17)
- TPT1 (tumor protein, translationally-controlled 1)
- DSCAM (DS cell adhesion molecule)
- HSP90AA1 (heat shock protein 90 alpha family class A member 1)
- PKM (pyruvate kinase M1/2)
- LDHA (lactate dehydrogenase A)
- RPS3 (ribosomal protein S3)
- GAPDH (glyceraldehyde-3-phosphate dehydrogenase)
- PABPC1 (poly(A) binding protein cytoplasmic 1)
- LAMB3 (laminin subunit beta 3)
- RPS8 (ribosomal protein S8)
- SPTBN1 (spectrin beta, non-erythrocytic 1)
- RPS12 (ribosomal protein S12)
- RPS16 (ribosomal protein S16)
- VIM (vimentin)
- ACTG1 (actin gamma 1)
- RPL37A (ribosomal protein L37a)
- RPS19 (ribosomal protein S19)
- SAMD4A (sterile alpha motif domain containing 4A)
- DNAJC5 (DnaJ heat shock protein family (Hsp40) member C5)
- RPL23 (ribosomal protein L23)
- TM4SF1 (transmembrane 4 L six family member 1)
- AFF1 (ALF transcription elongation factor 1)
- POTEF (POTE ankyrin domain family member F)
- SQSTM1 (sequestosome 1)
- ENO1 (enolase 1)
- B2M (beta-2-microglobulin)
- FN1 (fibronectin 1)
- SLC7A2 (solute carrier family 7 member 2)
- SLC2A3 (solute carrier family 2 member 3)
- PTMA (prothymosin alpha)
- CANX (calnexin)
- RPS5 (ribosomal protein S5)
- ATP1B1 (ATPase Na+/K+ transporting subunit beta 1)
- AKAP9 (A-kinase anchoring protein 9)
- RPL4 (ribosomal protein L4)
- NF1 (neurofibromin 1)
- RPL19 (ribosomal protein L19)
- HLA-B (major histocompatibility complex, class I, B)
- HNRNPA2B1 (heterogeneous nuclear ribonucleoprotein A2/B1)
- NPM1 (nucleophosmin 1)
- IGF2BP2 (insulin like growth factor 2 mRNA binding protein 2)
- RPS6 (ribosomal protein S6)
- NEBL (nebulette)
- ANXA2 (annexin A2)
- RPL11 (ribosomal protein L11)
- ZSWIM6 (zinc finger SWIM-type containing 6)
- PPP1R15A (protein phosphatase 1 regulatory subunit 15A)
- BPTF (bromodomain PHD finger transcription factor)
- KYNU (kynureninase)
- FNDC3A (fibronectin type III domain containing 3A)
- PNRC1 (proline rich nuclear receptor coactivator 1)
- EIF4A1 (eukaryotic translation initiation factor 4A1)
- RPL12 (ribosomal protein L12)
- RPLP1 (ribosomal protein lateral stalk subunit P1)
- MTUS1 (microtubule associated scaffold protein 1)
- RUNX1 (RUNX family transcription factor 1)
- HSP90AB1 (heat shock protein 90 alpha family class B member 1)
- RPS13 (ribosomal protein S13)
- EEF2 (eukaryotic translation elongation factor 2)
- CSDE1 (cold shock domain containing E1)
- CALR (calreticulin)
- APLP2 (amyloid beta precursor like protein 2)
- RPL36 (ribosomal protein L36)
- LAMC2 (laminin subunit gamma 2)
- SMAD3 (SMAD family member 3)
- RPL35A (ribosomal protein L35a)
- RSF1 (remodeling and spacing factor 1)
- HSPA8 (heat shock protein family A (Hsp70) member 8)
- ZC3HAV1 (zinc finger CCCH-type containing, antiviral 1)
- PTK2 (protein tyrosine kinase 2)
- NAV2 (neuron navigator 2)
- EIF1 (eukaryotic translation initiation factor 1)
- SPAG9 (sperm associated antigen 9)
- SP100 (SP100 nuclear body protein)
- DSG2 (desmoglein 2)
- EIF4G2 (eukaryotic translation initiation factor 4 gamma 2)
- MDM2 (MDM2 proto-oncogene)
- RPL34 (ribosomal protein L34)
- AEBP2 (AE binding protein 2)
- ATP11A (ATPase phospholipid transporting 11A)
- FRK (fyn related Src family tyrosine kinase)
- KATNBL1 (katanin regulatory subunit B1 like 1)
- EIF3A (eukaryotic translation initiation factor 3 subunit A)
- EGFR (epidermal growth factor receptor)
- GOLGA4 (golgin A4)
- ASAP1 (ArfGAP with SH3 domain, ankyrin repeat and PH domain 1)
- SMAD4 (SMAD family member 4)
- ANKRD11 (ankyrin repeat domain 11)
- RPL38 (ribosomal protein L38)
- TNFRSF21 (TNF receptor superfamily member 21)
- HDAC9 (histone deacetylase 9)
- S100A10 (S100 calcium binding protein A10)
- RPS17 (ribosomal protein S17)
- CHD9 (chromodomain helicase DNA binding protein 9)
- MBNL1 (muscleblind like splicing regulator 1)
- RPS27 (ribosomal protein S27)

Decreased expression (100):
- PDE4D (phosphodiesterase 4D)
- GRB10 (growth factor receptor bound protein 10)
- MUC16 (mucin 16, cell surface associated)
- MAST4 (microtubule associated serine/threonine kinase family member 4)
- PTPRM (protein tyrosine phosphatase receptor type M)
- CD55 (CD55 molecule (Cromer blood group))
- NEK7 (NIMA related kinase 7)
- GPC6 (glypican 6)
- ASPH (aspartate beta-hydroxylase)
- RAB8B (RAB8B, member RAS oncogene family)
- RAI14 (retinoic acid induced 14)
- KDM6A (lysine demethylase 6A)
- PTEN (phosphatase and tensin homolog)
- PELI1 (pellino E3 ubiquitin protein ligase 1)
- STRN3 (striatin 3)
- CSNK1A1 (casein kinase 1 alpha 1)
- THBS1 (thrombospondin 1)
- TSHZ2 (teashirt zinc finger homeobox 2)
- CYP1B1 (cytochrome P450 family 1 subfamily B member 1)
- SRPK2 (SRSF protein kinase 2)
- ANTXR2 (ANTXR cell adhesion molecule 2)
- PDE4B (phosphodiesterase 4B)
- ESYT2 (extended synaptotagmin 2)
- ABHD17C (abhydrolase domain containing 17C, depalmitoylase)
- KCNK1 (potassium two pore domain channel subfamily K member 1)
- SIPA1L1 (signal induced proliferation associated 1 like 1)
- SMG7 (SMG7 nonsense mediated mRNA decay factor)
- FOXO1 (forkhead box O1)
- IGF1R (insulin like growth factor 1 receptor)
- MACF1 (microtubule actin crosslinking factor 1)
- PTGS2 (prostaglandin-endoperoxide synthase 2)
- LGALS3 (galectin 3)
- PPP3CA (protein phosphatase 3 catalytic subunit alpha)
- CAMK2D (calcium/calmodulin dependent protein kinase II delta)
- DST (dystonin)
- RIGI (RNA sensor RIG-I)
- CDH11 (cadherin 11)
- SERPINE2 (serpin family E member 2)
- USP6NL (USP6 N-terminal like)
- GPCPD1 (glycerophosphocholine phosphodiesterase 1)
- TBC1D8 (TBC1 domain family member 8)
- QKI (QKI, KH domain containing RNA binding)
- ROBO2 (roundabout guidance receptor 2)
- YAP1 (Yes1 associated transcriptional regulator)
- ZMYND8 (zinc finger MYND-type containing 8)
- MBOAT2 (membrane bound glycerophospholipid O-acyltransferase 2)
- ATXN1 (ataxin 1)
- SEPTIN2 (septin 2)
- SMC5 (structural maintenance of chromosomes 5)
- HMGA2 (high mobility group AT-hook 2)
- RAP1B (RAP1B, member of RAS oncogene family)
- SLMAP (sarcolemma associated protein)
- TNIK (TRAF2 and NCK interacting kinase)
- NPTN (neuroplastin)
- PRKCSH (PRKCSH beta subunit of glucosidase II)
- DDX5 (DEAD-box helicase 5)
- ERC1 (ELKS/RAB6-interacting/CAST family member 1)
- EZR (ezrin)
- TRIM33 (tripartite motif containing 33)
- ATP2B4 (ATPase plasma membrane Ca2+ transporting 4)
- RNF145 (ring finger protein 145)
- NFKBIZ (NFKB inhibitor zeta)
- BIRC6 (baculoviral IAP repeat containing 6)
- UGCG (UDP-glucose ceramide glucosyltransferase)
- CDK14 (cyclin dependent kinase 14)
- LRMDA (leucine rich melanocyte differentiation associated)
- ARHGAP12 (Rho GTPase activating protein 12)
- RORA (RAR related orphan receptor A)
- ABLIM1 (actin binding LIM protein 1)
- TACC2 (transforming acidic coiled-coil containing protein 2)
- MXD1 (MAX dimerization protein 1)
- MYCBP2 (MYC binding protein 2)
- SCD (stearoyl-CoA desaturase)
- STC1 (stanniocalcin 1)
- EGR1 (early growth response 1)
- AP1G1 (adaptor related protein complex 1 subunit gamma 1)
- SLC12A2 (solute carrier family 12 member 2)
- RBM47 (RNA binding motif protein 47)
- GRIK5 (glutamate ionotropic receptor kainate type subunit 5)
- MAP4K4 (mitogen-activated protein kinase kinase kinase kinase 4)
- ARPC2 (actin related protein 2/3 complex subunit 2)
- TMEM135 (transmembrane protein 135)
- ABCA1 (ATP binding cassette subfamily A member 1)
- ZNF207 (zinc finger protein 207)
- HERC4 (HECT and RLD domain containing E3 ubiquitin protein ligase 4)
- KDM1A (lysine demethylase 1A)
- TSC22D2 (TSC22 domain family member 2)
- HUWE1 (HECT, UBA and WWE domain containing E3 ubiquitin protein ligase 1)
- FOXP1 (forkhead box P1)
- ERRFI1 (ERBB receptor feedback inhibitor 1)
- AFDN (afadin, adherens junction formation factor)
- PPARD (peroxisome proliferator activated receptor delta)
- CDH13 (cadherin 13)
- CLIP1 (CAP-Gly domain containing linker protein 1)
- RC3H1 (ring finger and CCCH-type domains 1)
- NKD1 (NKD inhibitor of Wnt signaling pathway 1)
- CBFA2T2 (CBFA2/RUNX1 partner transcriptional co-repressor 2)
- ITGB1 (integrin subunit beta 1)
- ITPRID2 (ITPR interacting domain containing 2)
- KDM5B (lysine demethylase 5B)
